Gene list: Paclitaxel_NCI-H661
Species: Homo sapiens
Database: Harmonizome dataset Tahoe Therapeutics Tahoe 100M Perturbation Atlas
Description: Paclitaxel perturbation in NCI-H661 cell line (Tahoe Therapeutics)
Set type: drug perturbation
Association: gene-drug perturbation associations by differential expression of gene following drug perturbation
Measurement: gene expression by RNA-seq

Increased expression (100):
- HDAC9 (histone deacetylase 9)
- PCLO (piccolo presynaptic cytomatrix protein)
- CTNNA2 (catenin alpha 2)
- FNDC3B (fibronectin type III domain containing 3B)
- ANKRD33B (ankyrin repeat domain 33B)
- TRIO (trio Rho guanine nucleotide exchange factor)
- ANK2 (ankyrin 2)
- CENPF (centromere protein F)
- HNRNPC (heterogeneous nuclear ribonucleoprotein C)
- TENM2 (teneurin transmembrane protein 2)
- ZFAND3 (zinc finger AN1-type containing 3)
- ANKRD11 (ankyrin repeat domain 11)
- HNRNPA2B1 (heterogeneous nuclear ribonucleoprotein A2/B1)
- STAG2 (STAG2 cohesin complex component)
- RAD51B (RAD51 paralog B)
- TBL1X (transducin beta like 1 X-linked)
- UBAP2 (ubiquitin associated protein 2)
- DST (dystonin)
- SAMD4A (sterile alpha motif domain containing 4A)
- GARS1 (glycyl-tRNA synthetase 1)
- PCCA (propionyl-CoA carboxylase subunit alpha)
- SMG1 (SMG1 nonsense mediated mRNA decay associated PI3K related kinase)
- SMURF2 (SMAD specific E3 ubiquitin protein ligase 2)
- CTBP2 (C-terminal binding protein 2)
- ASH1L (ASH1 like histone lysine methyltransferase)
- ARID1B (AT-rich interaction domain 1B)
- CDH4 (cadherin 4)
- BMPR2 (bone morphogenetic protein receptor type 2)
- SLIT2 (slit guidance ligand 2)
- GPHN (gephyrin)
- SRRM2 (serine/arginine repetitive matrix 2)
- TENM3 (teneurin transmembrane protein 3)
- ARHGAP32 (Rho GTPase activating protein 32)
- MCL1 (MCL1 apoptosis regulator, BCL2 family member)
- TARS1 (threonyl-tRNA synthetase 1)
- SIPA1L1 (signal induced proliferation associated 1 like 1)
- NEBL (nebulette)
- JMJD1C (jumonji domain containing 1C)
- ZSWIM6 (zinc finger SWIM-type containing 6)
- CDK13 (cyclin dependent kinase 13)
- ATXN2 (ataxin 2)
- APP (amyloid beta precursor protein)
- STAU1 (staufen double-stranded RNA binding protein 1)
- POLR2A (RNA polymerase II subunit A)
- ITSN1 (intersectin 1)
- SYT1 (synaptotagmin 1)
- HIVEP2 (HIVEP zinc finger 2)
- NXN (nucleoredoxin)
- OSBPL10 (oxysterol binding protein like 10)
- NFAT5 (nuclear factor of activated T cells 5)
- ZZZ3 (zinc finger ZZ-type containing 3)
- PPP1R12A (protein phosphatase 1 regulatory subunit 12A)
- RAPGEF2 (Rap guanine nucleotide exchange factor 2)
- INTS6 (integrator complex subunit 6)
- SCAF8 (SR-related CTD associated factor 8)
- GPC4 (glypican 4)
- TIAM2 (TIAM Rac1 associated GEF 2)
- PRRC2C (proline rich coiled-coil 2C)
- EEF2 (eukaryotic translation elongation factor 2)
- DYRK1A (dual specificity tyrosine phosphorylation regulated kinase 1A)
- IARS1 (isoleucyl-tRNA synthetase 1)
- NUFIP2 (nuclear FMR1 interacting protein 2)
- PRKDC (protein kinase, DNA-activated, catalytic subunit)
- NRG1 (neuregulin 1)
- TCF12 (transcription factor 12)
- MKI67 (marker of proliferation Ki-67)
- CABLES1 (Cdk5 and Abl enzyme substrate 1)
- MACF1 (microtubule actin crosslinking factor 1)
- PPP2R2D (protein phosphatase 2 regulatory subunit Bdelta)
- HIBCH (3-hydroxyisobutyryl-CoA hydrolase)
- PALM2AKAP2 (PALM2 and AKAP2 fusion)
- TEX11 (testis expressed 11)
- CNOT4 (CCR4-NOT transcription complex subunit 4)
- LRP6 (LDL receptor related protein 6)
- CMSS1 (cms1 ribosomal small subunit homolog)
- TUBA1B (tubulin alpha 1b)
- HECTD4 (HECT domain E3 ubiquitin protein ligase 4)
- MT2A (metallothionein 2A)
- GFPT1 (glutamine--fructose-6-phosphate transaminase 1)
- CEP350 (centrosomal protein 350)
- ARL15 (ARF like GTPase 15)
- DPY19L1 (dpy-19 like C-mannosyltransferase 1)
- ASPM (assembly factor for spindle microtubules)
- RAB1A (RAB1A, member RAS oncogene family)
- MED13 (mediator complex subunit 13)
- HELZ (helicase with zinc finger)
- EGFR (epidermal growth factor receptor)
- ZCCHC7 (zinc finger CCHC-type containing 7)
- ASAP1 (ArfGAP with SH3 domain, ankyrin repeat and PH domain 1)
- PRAG1 (PEAK1 related, kinase-activating pseudokinase 1)
- USP25 (ubiquitin specific peptidase 25)
- SENP6 (SUMO specific peptidase 6)
- ARIH1 (ariadne RBR E3 ubiquitin protein ligase 1)
- LRCH3 (leucine rich repeats and calponin homology domain containing 3)
- NCOR2 (nuclear receptor corepressor 2)
- GARRE1 (granule associated Rac and RHOG effector 1)
- KDM6A (lysine demethylase 6A)
- INPP4B (inositol polyphosphate-4-phosphatase type II B)
- BCAT1 (branched chain amino acid transaminase 1)
- ARHGAP24 (Rho GTPase activating protein 24)

Decreased expression (100):
- ERBB4 (erb-b2 receptor tyrosine kinase 4)
- COL5A2 (collagen type V alpha 2 chain)
- CDH10 (cadherin 10)
- COL11A1 (collagen type XI alpha 1 chain)
- VIM (vimentin)
- GPC3 (glypican 3)
- PGAP1 (post-GPI attachment to proteins inositol deacylase 1)
- PCDH9 (protocadherin 9)
- HSPD1 (heat shock protein family D (Hsp60) member 1)
- ADGRL2 (adhesion G protein-coupled receptor L2)
- PABPC1 (poly(A) binding protein cytoplasmic 1)
- UACA (uveal autoantigen with coiled-coil domains and ankyrin repeats)
- COL3A1 (collagen type III alpha 1 chain)
- ZEB2 (zinc finger E-box binding homeobox 2)
- NR2F1 (nuclear receptor subfamily 2 group F member 1)
- SEMA3A (semaphorin 3A)
- PARD3B (par-3 family cell polarity regulator beta)
- SOX2 (SRY-box transcription factor 2)
- HSP90AB1 (heat shock protein 90 alpha family class B member 1)
- PBX3 (PBX homeobox 3)
- PEG10 (paternally expressed 10)
- NCAM2 (neural cell adhesion molecule 2)
- COL1A2 (collagen type I alpha 2 chain)
- PFN1 (profilin 1)
- GULP1 (GULP PTB domain containing engulfment adaptor 1)
- MARCKS (myristoylated alanine rich protein kinase C substrate)
- CADM2 (cell adhesion molecule 2)
- MAP3K2 (mitogen-activated protein kinase kinase kinase 2)
- NAP1L1 (nucleosome assembly protein 1 like 1)
- TSC22D2 (TSC22 domain family member 2)
- RAD21 (RAD21 cohesin complex component)
- METAP2 (methionyl aminopeptidase 2)
- PGK1 (phosphoglycerate kinase 1)
- SLC30A8 (solute carrier family 30 member 8)
- ROBO1 (roundabout guidance receptor 1)
- FOXG1 (forkhead box G1)
- VPS13B (vacuolar protein sorting 13 homolog B)
- PHIP (PHIP subunit of CUL4-Ring ligase complex)
- FIGN (fidgetin, microtubule severing factor)
- ANXA1 (annexin A1)
- BACH2 (BACH transcriptional regulator 2)
- MEIS2 (Meis homeobox 2)
- TMSB4X (thymosin beta 4 X-linked)
- THBS1 (thrombospondin 1)
- PROS1 (protein S)
- CAPZA1 (capping actin protein of muscle Z-line subunit alpha 1)
- USP3 (ubiquitin specific peptidase 3)
- DPYD (dihydropyrimidine dehydrogenase)
- LRRN3 (leucine rich repeat neuronal 3)
- HP1BP3 (heterochromatin protein 1 binding protein 3)
- HMGA1 (high mobility group AT-hook 1)
- RHOH (ras homolog family member H)
- NBEAL1 (neurobeachin like 1)
- CCN2 (cellular communication network factor 2)
- ACAP2 (ArfGAP with coiled-coil, ankyrin repeat and PH domains 2)
- MRPS30 (mitochondrial ribosomal protein S30)
- SRSF11 (serine and arginine rich splicing factor 11)
- RPS8 (ribosomal protein S8)
- CALCR (calcitonin receptor)
- B2M (beta-2-microglobulin)
- RTN4 (reticulon 4)
- DARS1 (aspartyl-tRNA synthetase 1)
- MEF2C (myocyte enhancer factor 2C)
- LYPLA1 (lysophospholipase 1)
- EPB41L2 (erythrocyte membrane protein band 4.1 like 2)
- ZFPM2 (zinc finger protein, FOG family member 2)
- NR6A1 (nuclear receptor subfamily 6 group A member 1)
- TTC28 (tetratricopeptide repeat domain 28)
- ZFP36L1 (ZFP36 like 1 zinc finger CCCH-type)
- RFPL4B (ret finger protein like 4B)
- FBXO11 (F-box protein 11)
- CHD9 (chromodomain helicase DNA binding protein 9)
- DCBLD2 (discoidin, CUB and LCCL domain containing 2)
- ZNF292 (zinc finger protein 292)
- CAPNS1 (calpain small subunit 1)
- TNPO3 (transportin 3)
- MACROD2 (mono-ADP ribosylhydrolase 2)
- U2SURP (U2 snRNP associated SURP domain containing)
- COLGALT2 (collagen beta(1-O)galactosyltransferase 2)
- SEMA3D (semaphorin 3D)
- GNAS (GNAS complex locus)
- RPL18 (ribosomal protein L18)
- AKAP12 (A-kinase anchoring protein 12)
- LPP (LIM domain containing preferred translocation partner in lipoma)
- MAML2 (mastermind like transcriptional coactivator 2)
- SYNCRIP (synaptotagmin binding cytoplasmic RNA interacting protein)
- SPAG9 (sperm associated antigen 9)
- CITED2 (Cbp/p300 interacting transactivator with ED-rich tail 2)
- CAVIN1 (caveolae associated protein 1)
- SFRP4 (secreted frizzled related protein 4)
- SCAF11 (SR-related CTD associated factor 11)
- ANKIB1 (ankyrin repeat and IBR domain containing 1)
- QKI (QKI, KH domain containing RNA binding)
- CSMD3 (CUB and Sushi multiple domains 3)
- YBX1 (Y-box binding protein 1)
- ZFR (zinc finger RNA binding protein)
- ARHGAP12 (Rho GTPase activating protein 12)
- CAMKMT (calmodulin-lysine N-methyltransferase)
- LRRC4C (leucine rich repeat containing 4C)
- NFE2L2 (NFE2 like bZIP transcription factor 2)
